Organism: Homo sapiens
Source: Enrichr library L1000 Kinase and GPCR Perturbations
Set type: genes differentially expressed after knockdown, knockout, mutation or overexpression of the named gene
Resource: https://clue.io/

Up-regulated or higher (300):
RECQL, LILRA1, ASCC1, RLF, POLG, RPA2, RAB27A, SLC14A2, H3-4, B3GAT3, MORC3, APAF1, PPP3CB, UCN, URB1, HILPDA, FARS2, ATP4A, RRP1, LOC100287483, MELTF, CDK13, CNTN6, NKRF, CNOT9,
OPRM1, NEK4, IKZF1, RCOR3, CCDC144A, OSBPL7, PRKD3, OR10H1, MNS1, DYNC2I1, GTSE1, HLA-DRB4, RXRG, CSGALNACT2, HMG20B, SLC17A9, DCAF17, EGFL6, TTLL5, OTUD4, LPAR2, IMPACT, LAPTM4A, RNF122, SNX29P2,
SNRNP200, FKBPL, ATP4B, SF3A2, CALM2, MAP7D3, BAHCC1, ID2B, FOXA2, ITGA9, XPO4, PTPRC, DAP3, SCAPER, GGT5, ABL2, SPACA1, CDC14A, KLRA1P, TMEM156, POTEKP, SLCO5A1, PCDHGA8, PSAP, DLG1,
P2RY10, KIF25, ARB2A, ARHGEF17, LINS1, GPR75, CDIPT, WIPF1, ICE2, RANBP9, ALG13, NR2C2, GABARAPL3, RPA4, OXSM, EWSR1, PCDH17, SHCBP1L, DNAJB4, CENPO, SLC12A7, SDHAF3, ADAM18, CCT8L2, ADCY1,
STXBP1, TAF1A, FYB1, LINC02249, VPS53, TRMT1L, SPART, HTR2B, GCAT, SPG11, RPL5, PEX11A, SNCG, BRIP1, KMT2A, PMS1, STK38, ICAM1, CYLC1, SLC6A2, MXD3, MYEF2, CEP192, SPDEF, FUT7,
UBTF, CRYBB2P1, NFRKB, MRTO4, MACF1, TSC2, METTL2B, ABCD1, STK4, PRRC2A, GFRA1, CCHCR1, PTPN14, SLC12A6, ARHGAP29, TTI1, STX16, IDI2-AS1, MFGE8, IRF4, LRRC47, USP22, ULBP2, CHML, MMRN1,
ULK2, DDX54, MRS2, ZNF165, NDUFA5, RGS9, IMP4, SQSTM1, IQCB1, AXL, TRPM3, HACL2, SKIL, TSHZ2, FCF1, SCARB1, CCDC87, SPATA31C2, LOC257152, LAMC3, MRTFA, FASN, ELF5, BCAP31, MCM3AP,
KIR3DL3, MTCH1, MSANTD2, GOSR1, HCG4, HOXA6, GART, HSD3B1, PGM3, RBCK1, JAM2, PSMC5, CHMP3, PCMTD2, CCDC134, RABGAP1L, RAB11FIP3, MBTPS1, CHODL, DPY19L1, MPRIP, GPR6, ADAM17, CYRIB, COA7,
ONECUT2, ZNF280D, CILK1, FN3KRP, FBXO42, TRIM27, SYNPO2L, USP1, CARF, MYO7A, SUPT20H, MZT2B, HOXA4, SMIM7, COX7A2L, PPEF1, NBR2, LUZP1, ADRA1B, KLHL23, XYLB, ARHGEF1, SLC18A3, DHX34, ATG13,
CASP8AP2, MANBA, NABP1, IL17A, HERC2P3, LRRC8D, ADISSP, ZNF76, CLCN4, CRLF3, PRKCA, NDST1, HOXC10, AQR, APOOL, IL23A, SNX17, LOC79999, ALMS1, MYLK, ZNF446, ARHGAP15, BTG4, BFAR, SNX2,
KIF2A, IL6R, PAPPA2, PLOD1, STK11, GSDMD, PRR5, MAMLD1, PRMT3, NUP153, CPQ, SMARCE1, PSKH1, ZBTB14, RPP40, NUDC, AP2B1, PPM1B, REEP1, SLC12A9, C12orf43, RARB, MUC5AC, PARK7, LPIN2,
TAF13, RGS3, SEMA3D, GPATCH2, MAML1, ST8SIA5, ST3GAL5, CRCP, KSR1, IPO9, NUDT3, FKBP9, ZNF669, TEP1, DLX4, TAAR2, RPS17, WARS2, TNNI3K, ZMYM4, GOLGA2P5, LOC339290, TMOD2, NME7, ERI3

Down-regulated or lower (300):
NT5M, PRRG2, AAK1, DRICH1, MIP, FGF3, RRN3P1, HAGH, INSIG1, APOL6, KCNH1, RPL34, HTR3B, RPL36A, ABCG2, RGSL1, AIRIM, BCL9, IKZF4, SAA3P, ZNF580, PPP2R5A, RBM17, ATOSB, GCGR,
CIAPIN1, CDH15, CENPQ, KCNA4, SSX7, GPATCH4, SCARB2, ADORA2B, RRH, SERPINA10, ACADVL, CLBA1, ILRUN, FRS3, RHBDD3, MEFV, LIMK1, SEMA7A, VIL1, KRT76, ALPI, NCKAP1, ZNHIT6, HPSE2, ZNF688,
TFEB, SLC26A1, PPM1F, YBX2, TXNL1, NFIC, ASCL3, GSK3A, RNASE2, PGRMC1, PVT1, WRNIP1, FOXM1, ZNF280B, GSN-AS1, NAGPA, GJB1, CDX4, ERC2, RPL23A, ZBTB7B, ACBD4, ZBTB39, CCL20, PDX1,
TFPT, CYTH4, SLC67A2, STX11, PER2, ZZEF1, TNR, NPTN, KRTAP5-9, POU3F1, CHRNB3, OR1F1, STK16, ZNF273, CYP3A4, ANKS1A, TUBGCP4, NECTIN1, MTMR11, RPL21, NCS1, RGR, ESR1, CUZD1, CLCN1,
CTPS2, FAXDC2, EPOR, MOS, CRYGA, OR5I1, ARHGEF38, IRS4, HOXA11, TFDP3, TMPRSS4, CDC42EP2, NSUN3, KRT37, PHF24, ETAA1, PLXNA2, AMELY, MYL10, KRT9, HMGXB4, SIGLEC7, PDCD1, RAB27B, SLC35G2,
SYT13, PARVB, VPS33A, LDLR, RBPJL, BLCAP, ADCYAP1R1, PGAP3, POLR3F, LINC01565, AKIP1, GRIP1, DNASE1L1, MTNR1B, ZP2, CCDC9, TUBA8, TOLLIP, TSPAN9, ZNF358, H2BC15, IGHG1, THRAP3, HRH1, WNT10B,
CSNK2A2, DMTN, SFT2D2, SSNA1, SPAG6, ZFYVE26, RAD54L2, KRT84, SIM1, WDR55, HCN4, HSD17B2, PSG7, CHD8, GNB1L, TOR1A, KIR2DS5, TCF7, PCDHB1, GRM7, SOX2, PPARD, DLGAP2, RAB40C, POLR2C,
MMP19, FXR2, ABT1, ZIC4, MED20, WNT8B, LOC730227, DDX47, PEX11B, ARL4C, MAZ, PSG2, STYXL1, GLRA2, TP53AIP1, UBC, MCPH1, RGS6, KLHDC10, FPR2, VSX1, EXTL3, RASSF9, IRGC, GOLGA6A,
FTCD, CHRNE, RPL32, ACKR2, GPR50, SNAP25, AQP6, ESRRB, LRRC75B, TEX261, FRMD8, HBQ1, MBL1P, NEU2, OGFOD3, CRH, PITPNB, KLF17P1, HRH3, RPL18, ST3GAL2, KCNQ4, EEF1AKMT2, SRSF9, WDCP,
LOC440792, LRAT, LOC100130331, RNF123, HLA-DQB2, CDC34, ARID3B, NUP88, ABO, GRIN2C, C14ORF56, GLP1R, MFHAS1, RPS18, DCAF10, IDS, CMTM6, AOC4P, TWF1, ZNF532, ERI2, PPP4R4, SNTB1, PTPN9, CDKN1B,
RYR3, LMAN1, VAMP3, AMBN, FUT5, CLEC4E, CYTH3, ATF7, MEG3, NACA, BDKRB1, RCVRN, TRPV1, ACBD3, CAMKV, RPS3A, ATP2A2, LFNG, NDRG4, DOCK5, CFAP74, SGK2, MOK, ZSWIM1, SLITRK5,
RPL37, PIGQ, PTGIR, SLC6A11, TNFRSF13B, RTCA, RPS10, LOC100507424, PRR16, KRT38, LINC00474, PPM1A, MOBP, EPB41L4A, RPN1, TMC7, TOP6BL, ZNF274, KLHDC2, EIF2B3, POU6F1, BCL2L14, ZNF444, GAPDH, CCR7

Set: ADRBK1 knockdown 96h HCC515
